Organism: Mus musculus (genes given as human orthologs)
Source: Harmonizome dataset RummaGEO Gene Perturbation Signatures
Set type: gene perturbation
Association: gene-gene perturbation associations by differential expression of genes across RNA-seq samples from NCBI GEO
Measurement: gene expression by RNA-seq

Increased expression (752):
DKK4 PSME4 IQGAP2 PGRMC1 DFFA SLC16A2 UROC1 AHSG IARS1 GRB7 RMDN2 PECR ZNF385B OPTN MTHFD1 SPINK5 FAH HOGA1 APOC3 SEC24A LUC7L2 ORM1 RNF139 HAO1 NADK2
ADRA1B ADK SDC2 SHMT2 SEL1L3 SP5 NPLOC4 LRIT2 ERF APOC1 C1orf74 POMP PHACTR4 FKBP4 IPO8 ARFGEF1 TESK2 EIF4EBP2 AIFM1 GOT2 MOB1B MAP2K2 L2HGDH SORD LHPP
AKR7A2 BPHL ADCY9 RIDA PIGR HDAC11 BAAT SLC25A15 CXADR TFAM AK3 GOLT1A DTNB NAPRT TMEM205 PTPRK MLYCD DDI2 APOH ATRN KYAT3 WWC1 ADH5 C2CD2 SEC62
LMAN2 RBPMS2 HMGCL NHSL3 DHRS1 NCOA2 DERL2 AGMAT PAFAH2 FGD6 AZGP1 ERG28 GABARAPL1 RNF169 CUL4A PPIB EPB41L4B BMP10 PRODH2 MASP1 CLDN14 CLDN12 NQO2 SDR42E1 PRPSAP1
VTN ST6GALNAC6 IMMP2L P4HB PGCKA1 DHDH PLXNB1 EPHX2 ANKRD28 DNAJB12 C1RL MAP3K13 RETREG2 GCDH FTCD PEMT SOD1 COPS7B RMND1 CLU DLG3 EXPH5 SHPK C11orf52 CTSH
PARD3 VMO1 UGT3A1 RTKN PEX39 ZC2HC1C KHK UPB1 LSR SERP1 MAVS LRRC42 C17orf78 SLC31A1 ADGRA3 RNASEH2C ATP11C USP10 CEP170B ABCB6 TSPAN31 NBR1 ALDH9A1 ACSM1 BBOX1
ABTB1 TIMM9 CTDSP1 MARCHF6 F13B SIRT3 TXNL1 ARF5 SHB PPP6R1 HECTD1 HINT1 SHMT1 DHRS11 HSP90B1 TTC36 QPRT PCBD1 PGGHG PNPLA7 UROD RERG SLC3A1 AASS ADGRL2
MLXIPL CECR2 BST2 UBE2U EPPK1 TKFC ATG13 NR1H4 DDT TMEM59 PEX7 APOA5 ACY3 ZFP36L1 ZNF707 OCIAD2 ACBD5 GLIPR1L2 SUDS3 FBXO3 FURIN GGCX GLS2 SACK1H LACTB
SLC35A3 ALDH8A1 TXNRD1 CA5A BCO2 BNIP1 FZD8 NXPE2 CMAS GPX1 F9 CYP2R1 SELENOO XKR9 RCBTB1 ADTRP REG4 PDCD6 A1CF SERPIND1 GSTT1 AHSA1 CABYR PANK1 DGKQ
GRAMD1C VIPR1 ZFYVE1 SARDH NAA35 TRIM71 CFB HGD ASPDH SGPP2 MSRA ZRANB1 SLC22A23 RAB14 SIRT7 ID2 ARRDC3 STARD10 DARS1 SUOX PHYH WBP1L CYP27A1 SRP9 YTHDF3
NECAP1 SEC16A GCAT SLC25A13 PRDX1 URAD TRABD CREB3L3 SHROOM1 PRKCSH MAGT1 PSKH1 C1orf174 SLC26A1 ACSM3 LECT2 LLGL2 ZDHHC5 CA1 SYCP2L ATG5 ZMPSTE24 ACOT12 TRH C9orf85
GPHN NRN1 COPZ1 RAB3IP ACAD11 SLC35D1 FHIP2A SEPHS2 LAP3 DPYD PERP HSD17B7 SH3BGRL2 HABP2 CFI MASP2 OAT CPS1 DNAJC3 AVEN PHYHD1 AFG3L2 TACR1 C8G NECTIN3
NDFIP1 WASL EBP APOA1 LDLRAP1 TTC17 MAPK1IP1L GOT1 THNSL2 ZC3H18 RGN HPX TXNDC5 ASPG LCAT PLEKHA5 LMAN1 NLRP6 HS6ST1 RARRES1 CD302 AFMID D2HGDH MB21D2 SLC20A2
MYO1B GLTPD2 XYLB ITCH CADPS2 SLC29A1 SPPL2A GJB2 FDX1 CLEC4G PDCD4 VAV2 SEC16B UGP2 RDX SEC23A ENPP3 FMO5 OOEP CDC50B TM6SF2 KNG1 TMEM150A ATXN7L3B WIPI2
NOX4 FAABTP TTC39C ZBTB44 DPY19L1 RAD23B IREB2 GLYCTK SLC27A2 ASIC5 DNAJC11 AADAT ZNF444 SLC35E2B SH3D19 ALDH16A1 NAGS PROC FOXJ1 PRKD3 KLC4 LRRC3 PEX5 KIF12 PSMC4
SLC2A9 PDCD2 ALDH1L1 SCYL3 AARS2 TMEM219 SLC39A14 PYCR3 TMEM37 ERAP1 FECH DENND5B PTPRF AADAC ZFPM1 GRHPR MOGS CERS2 MGST1 ERO1B COASY PRKAR2A TTPA SLC25A23 TOR1AIP2
IGSF5 EPB41L5 GNPNAT1 ITIH1 TDO2 LGALS9 SCLY MIMS2 GPLD1 SGMS2 MRPS10 SLC33A1 B4GALNT1 ABHD18 BPNT1 MTFR1 SRD5A1 GLUD1 GPR155 CRYGN FARP2 OR14J1 AMFR HAND2 BHMT2
MSRB1 TIMMDC1 INHBC ARHGEF19 ALG6 BCL3 ABAT SERPINC1 TPRKB AMDHD1 KLHDC3 APOA2 FBXO8 CDH2 QDPR ADAM11 ZDHHC6 UBXN4 RAB43 CYP4V2 SLC10A1 TLE5 TOR2A HGFAC CDADC1
SCAP DEPDC7 HDLBP RNF103 CP PROZ RPL36AL ABCB7 SDC4 TENT4B TRMT2B MIA3 SLC7A2 CBS HPN XPOT TM4SF4 LRPPRC CREBL2 F8 NIPSNAP1 DECR2 F12 PM20D1 MTARC2
AARS1 SUN3 AGT LMBRD1 BRAP IL1RAP NKX2-6 C8A APEH CPN2 KCNAB2 SGPP1 NADSYN1 CPN1 MYRF LAMP2 IQCN C2orf81 ABHD14B MGAM PSMD12 PLA2G12B TMEM82 KDM5C GCH1
PIPOX MBL2 SLC17A1 ALDH7A1 RAPH1 WRNIP1 GCGR SLC17A4 FBXO7 RNF128 DUS1L CIMIP3 DNAJB9 KLKB1 ASPSCR1 F10 TM7SF2 GNMT ITIH2 PCYT2 RBP4 IBTK NIT1 STRBP CLEC4F
NUDT12 SOAT2 RPL3 ARFGEF2 SMLR1 SERINC5 SCP2 GCLM GC LIG3 LYPLA1 FGFR4 C6orf120 GJB1 SLC27A5 RXRA ZFHX2 PLG FNDC4 SIRT5 NLRP12 APOE RCL1 CREG1 ASS1
SPRYD4 PPM1K TRAM1 RUFY3 HEBP1 DNAJC22 DCAF11 PPP4R4 RAB8A TMEM33 HABP4 GOLGA7 MIA2 RPAIN TOM1L1 LGALS8 KDELR1 C19orf12 AQP9 NDST1 ATP7B ABCC2 WDR5 METTL26 GCK
CIDEB OTC OIT3 PLEKHA6 FGFR3 PSMB4 ABCG8 SDC1 AFM CTH PLS3 PLPBP HHEX SLC46A3 TOP1MT USF2 SULT1B1 RASSF3 PSMB7 PHLDB2 MARS1 GFRA1 RDH16 TMBIM6 ADI1
ATP5MC1 IL13RA1 FEV TTR TPMT BTD SLC19A2 MTTP SLC66A2 CSNK2A1 OAF DHFR C6orf132 PPM1B CPOX HNF4A HYKK RABL3 SLC17A3 ABCD3 VKORC1 SEC24C NR1I2 DPP4 BDH1
P2RY4 ORMDL2 TERT N4BP2 SEPSECS GUCD1 SLCO1B3 GCHFR SDS HIBADH CMTM8 ACSM5 PIH1D1 HDHD5 CCDC85C HSD17B11 COPB2 SERPINA7 ALDH4A1 ARHGEF26 SEC14L2 SLC25A21 CA8 CLCC1 NR2F6
SLC16A11 MYO5B PALS2 SLC10A5 DCXR ZNF706 ARHGAP42 PTER USP40 ZPR1 NIT2 IYD NR5A2 GPR146 ADRA2B GPBP1L1 FBP1 TMEM183A TMTC2 TAX1BP1 GIMD1 THPO CRYZ ANGPTL3 ASGR2
MVB12A AMACR SLC67A1 MIF PEX11G ACOX2 ERBB3 PNPO MRPL15 SLC6A13 PKNOX1 REEP6 PSMD3 SLTM CFH SLC23A2 PYGL ABCG5 TBCEL AGXT2 HAGH ABHD3 COL18A1 CHUK TLE2
EEFSEC ETHE1 SRP72 CHN2 SLC39A8 GAREM1 BTBD18 RNF114 EGLN3 CCS TMT1B SPAST GDF2 MINDY3 APOC4 TMEM38B AHCY WDTC1 COLEC11 PTH1R ECI2 FADS6 UBE2G1 NR3C2 GRSF1
TMEM86B ENPEP HAAO AUP1 TFR2 FNDC3A ACAA2 THEM4 FOXF1 LARP1B SELENOT HNF1B MRPL39 HACD3 SURF4 SLC35D2 CANT1 LIN7A MIP AMBP ZDHHC9 IMPA1 ILRUN TMPRSS6 STARD4
SRR TMEM243

Decreased expression (529):
ABCC5, ABLIM2, ACE, ACOT9, ACTR1A, ADAM15, ADAM22, ADAMTS2, ADAMTSL4, ADCY6, ADD3, ADIPOQ, ADM, ADPRH, AEBP1, AFAP1, AGTPBP1, AKR1B1, AMOTL1, ANAPC11, ANAPC4, ANK2, ANKRD44, ANKS6, ANO10,
ANO6, ANTXR1, APBB1, APCDD1, APMAP, APOL6, ARHGAP1, ARHGAP23, ARHGEF10, ARHGEF17, ARHGEF2, ARHGEF28, ARL2BP, ART3, ASCL1, ASPH, ASPHD2, ATN1, ATP1B3, ATP2B4, ATP6V0E2, B3GALNT1, B3GNT9, BAG1, BCAS1,
BEGAIN, BICDL1, BRD9, BRPF1, BTBD17, C11orf68, C1orf216, C1QTNF12, C3orf70, CA5B, CACHD1, CACNG5, CACNG7, CALCA, CAMK1, CAV1, CAV2, CAVIN2, CBL, CBR3, CBX6, CCDC42, CCDC80, CCDC82, CCND2,
CD151, CD34, CD46, CDC23, CDC45, CDH23, CDK16, CDKL2, CDNF, CDON, CDPF1, CDR2, CELF2, CELSR2, CEP104, CERS5, CFAP221, CFAP410, CHPF, CHST12, CHST14, CIB2, CLDN19, CLDN5, CNNM2,
COL4A1, COL4A2, CORO2B, CPA3, CPNE8, CRISPLD2, CRTAP, CTBP2, CTDSPL, CTNNBIP1, CUL7, CYBC1, CYRIA, DAB2IP, DCN, DCTN3, DCTN6, DDX27, DGAT1, DLC1, DNASE1L1, DNMT3L, DPEP1, DSEL, DTX2,
DUOXA1, DUSP15, DUSP18, DYNC1LI2, DYNLL1, EBF1, EEPD1, EHBP1L1, EHD1, EHD2, EIF5A2, ELMO2, EMC8, EMX2, EN1, ENTPD2, EPB41L1, EPB41L2, EPN2, ERLN, ESYT1, EXOC6B, EXTL3, EYA2, FABP4,
FAM117A, FAM204A, FAR1, FBXL2, FBXL7, FBXO10, FGFR1, FHL5, FKBP7, FLOT1, FNDC1, FNTB, FRMD6, FRMD7, FRYL, FSCN1, FUNDC2, FUS, FUT8, GALNT5, GAPT, GFPT2, GINM1, GIPR, GIT1,
GIT2, GLB1L, GLS, GLT8D1, GNAT3, GNB4, GNB5, GNPDA2, GOLT1B, GPER1, GPR34, GPRIN1, GPX3, GRINA, GSC, GYG1, HCAR1, HEG1, HERC3, HESX1, HIP1, HK1, HMGN3, HOXA10, HOXC10,
HOXC11, HOXC8, HSPA12A, HSPA12B, HTRA1, HTRA3, IER5, IFNGR1, IFT57, IGFBP5, IKBIP, IL13, IL17D, IMPDH1, INPP5K, IQSEC1, ITGA6, ITGA7, ITGB4, ITGB7, ITPKB, JCAD, KATNAL2, KCNA6, KCNH4,
KCNJ14, KCNJ15, KCNK3, KCNU1, KCTD10, KCTD17, KEL, KIF3B, KIRREL1, KITLG, KLC1, KLF14, KLHL8, KRT36, LAMB1, LAMC1, LATS2, LCTL, LDAF1, LFNG, LGALS12, LHFPL2, LIMCH1, LIPE, LIX1L,
LMO1, LMO2, LMX1A, LOXL1, LPCAT1, LPL, LRRC3B, LRRC9, LRRN2, LSP1, LTBP3, LUM, LYSMD2, MALL, MAP4, MAP4K4, MAP7D1, MAP9, MAPK3, MATN2, MBNL1, MC2R, MEDAG, MEGF10, MEST,
MFAP3L, MGAT4A, MGST2, MGST3, MMP28, MOB3A, MPDZ, MPP2, MPRIP, MRPS6, MTA3, MTCL2, MTSS2, MXRA7, MYL6, MYO1C, NAAA, NAALAD2, NAPEPLD, NBEA, NCOA7, NEDD4, NEDD9, NENF, NID1,
NIN, NNAT, NOD1, NOL4L, NOVA1, NPC2, NPDC1, NPTN, NRIP1, NSG1, NT5C1B, NTNG2, NTRK2, NUAK1, NUMBL, NUPR1, NXF3, OGN, OLFM1, OLFML2A, OPRL1, OSMR, OXCT1, PABIR2, PACS1,
PALM, PALM2AKAP2, PANK3, PAPSS1, PBXIP1, PCDH19, PCDH7, PCDHGC3, PDE11A, PDE1A, PDE7A, PDGFD, PDGFRA, PDGFRB, PDP1, PDZRN3, PEDS1, PFKFB3, PHF20, PHGDH, PHLDB1, PHLPP2, PJA2, PKD1, PKN1,
PLAAT3, PLAAT5, PLEKHA2, PLIN1, PLOD3, PMEPA1, PMFBP1, PMP22, PNPLA2, POSTN, PPP1R9B, PPP2R1A, PPP2R1B, PRIMA1, PRKCE, PRKCH, PRKX, PRPS1, PRR12, PRR32, PTCHD4, PTPDC1, PTPN14, PTPN4, PTPRM,
PTPRS, PWWP3A, PXDN, PYCR2, RAB15, RAB34, RAB3D, RAB40B, RALB, RALGAPA1, RAP1GAP2, RASA2, RASA3, RASGRF2, RASSF2, RAVER2, RB1, RBMS2, RCN2, REEP5, RFTN1, RGCC, RGMB, RGS14, RGS19,
RHBDF1, RHOC, RHOJ, RHOQ, RIC3, RINL, RRM2B, RTN4, RYR2, SALL4, SAV1, SCARA3, SCN7A, SCOC, SCTR, SEC14L1, SEC24B, SEC61A2, SELENOM, SEPTIN8, SERPINH1, SEZ6L, SGCB, SGCE, SH3GLB1,
SH3GLB2, SH3KBP1, SIK2, SIX5, SKA1, SLC18B1, SLC1A3, SLC22A4, SLC24A3, SLC25A36, SLC2A10, SLC35E4, SLC4A3, SLC66A3, SLC75A1, SLC7A10, SLC7A6, SLC8A1, SNTB2, SNX11, SOD3, SORCS1, SPAAR, SPARCL1, SPATA6,
SRGAP1, SRPX2, SSBP4, ST3GAL2, ST8SIA4, STEAP3, STRADA, STRN3, STX12, STX6, SUMO2, SUN1, TAX1BP3, TBC1D19, TBC1D23, TBC1D4, TCAF1, TCAF2, TCERG1, TCF12, TECPR1, TEP1, TGFB1I1, TGFB3, TGFBR3,
THY1, TIPARP, TMC5, TMEM109, TMEM120B, TMEM123, TMEM158, TMEM165, TMEM43, TMEM45B, TMEM50B, TMEM65, TMOD2, TNFAIP8, TNS1, TOPAZ1, TRARG1, TRIL, TRIM29, TRIM35, TRIOBP, TSPAN15, TSPAN3, TSPAN6, TSPO,
TTC28, TTC7B, TWF2, UBD, UNC119, USP48, UST, UTRN, VAMP2, VAMP3, VAT1L, VCL, VEGFD, VWA1, WDSUB1, WLS, WNT10B, WNT5A, ZBTB4, ZBTB47, ZDHHC1, ZEB1, ZNF251, ZNF287, ZNF385A,
ZNF423, ZNF449, ZNF483, ZNF641

Gene set: GSE216538_7_v_2_mrs2_mouse
wt wd f inguinal white adipose iwat (lymph nodes removed) western diet vs ko wd l whole liver mrs2 western diet (RummaGEO, )
Study: GSE216538
Link: https://rummageo.com/term-search?q=GSE216538
